CPC006 AGS 6H-pp-30-11.1
Homo sapiens, Enrichr library LINCS L1000 Chem Pert

Set type: genes differentially expressed after treatment with a drug or compound
Resource: https://clue.io/

Up-regulated or higher (130):
- AAK1 (AP2 associated kinase 1)
- AASS (aminoadipate-semialdehyde synthase)
- ABCA5 (ATP binding cassette subfamily A member 5)
- ABCA6 (ATP binding cassette subfamily A member 6)
- ABI2 (abl interactor 2)
- ABR (ABR activator of RhoGEF and GTPase)
- ACTL7A (actin like 7A)
- ADCY9 (adenylate cyclase 9)
- ADCYAP1 (adenylate cyclase activating polypeptide 1)
- AGK (acylglycerol kinase)
- AKAP13 (A-kinase anchoring protein 13)
- ALDH1L1 (aldehyde dehydrogenase 1 family member L1)
- ALG12 (ALG12 alpha-1,6-mannosyltransferase)
- ANGEL2 (angel homolog 2)
- ANK1 (ankyrin 1)
- AP1S1 (adaptor related protein complex 1 subunit sigma 1)
- APEX1 (apurinic/apyrimidinic endodeoxyribonuclease 1)
- APOA1 (apolipoprotein A1)
- APOE (apolipoprotein E)
- APOOL (apolipoprotein O like)
- ARFGAP1 (ARF GTPase activating protein 1)
- ARHGAP33 (Rho GTPase activating protein 33)
- ASGR2 (asialoglycoprotein receptor 2)
- ATF4 (activating transcription factor 4)
- ATP2C1 (ATPase secretory pathway Ca2+ transporting 1)
- ATP6V0E1 (ATPase H+ transporting V0 subunit e1)
- ATP6V1C1 (ATPase H+ transporting V1 subunit C1)
- ATXN2L (ataxin 2 like)
- AURKB (aurora kinase B)
- AVIL (advillin)
- BABAM2 (BRISC and BRCA1 A complex member 2)
- BIRC2 (baculoviral IAP repeat containing 2)
- BIRC5 (baculoviral IAP repeat containing 5)
- C5 (complement C5)
- CA4 (carbonic anhydrase 4)
- CACNA1G (calcium voltage-gated channel subunit alpha1 G)
- CAPN10 (calpain 10)
- CAPN9 (calpain 9)
- CARD10 (caspase recruitment domain family member 10)
- CARMIL1 (capping protein regulator and myosin 1 linker 1)
- CASKIN2 (CASK interacting protein 2)
- CCDC144A (coiled-coil domain containing 144A)
- CD163 (CD163 molecule)
- CD8B (CD8 subunit beta)
- CEBPD (CCAAT enhancer binding protein delta)
- CEP68 (centrosomal protein 68)
- CFH (complement factor H)
- CHRNA3 (cholinergic receptor nicotinic alpha 3 subunit)
- CLU (clusterin)
- COL19A1 (collagen type XIX alpha 1 chain)
- COMMD8 (COMM domain containing 8)
- COQ8A (coenzyme Q8A)
- COX7A2L (cytochrome c oxidase subunit 7A2 like)
- CRYGC (crystallin gamma C)
- CXCL5 (C-X-C motif chemokine ligand 5)
- CXCR5 (C-X-C motif chemokine receptor 5)
- DKFZP434A062 (uncharacterized LOC26102)
- DNMT1 (DNA methyltransferase 1)
- DTX2 (deltex E3 ubiquitin ligase 2)
- DUSP7 (dual specificity phosphatase 7)
- DYRK2 (dual specificity tyrosine phosphorylation regulated kinase 2)
- ENSA (endosulfine alpha)
- FAM193B (family with sequence similarity 193 member B)
- FAM50B (family with sequence similarity 50 member B)
- FOSL2 (FOS like 2, AP-1 transcription factor subunit)
- FSD1 (fibronectin type III and SPRY domain containing 1)
- FUBP1 (far upstream element binding protein 1)
- GCLC (glutamate-cysteine ligase catalytic subunit)
- GRIN1 (glutamate ionotropic receptor NMDA type subunit 1)
- GTPBP8 (GTP binding protein 8)
- H2BC8 (H2B clustered histone 8)
- HBB (hemoglobin subunit beta)
- HDAC6 (histone deacetylase 6)
- HDGFL3 (HDGF like 3)
- HGD (homogentisate 1,2-dioxygenase)
- HIC2 (HIC ZBTB transcriptional repressor 2)
- HOXB8 (homeobox B8)
- IDUA (alpha-L-iduronidase)
- IFNW1 (interferon omega 1)
- IGF1R (insulin like growth factor 1 receptor)
- ISYNA1 (inositol-3-phosphate synthase 1)
- ITGA2 (integrin subunit alpha 2)
- JAG2 (jagged canonical Notch ligand 2)
- JPT2 (Jupiter microtubule associated homolog 2)
- KCNK5 (potassium two pore domain channel subfamily K member 5)
- KCNN4 (potassium calcium-activated channel subfamily N member 4)
- KCNQ2 (potassium voltage-gated channel subfamily Q member 2)
- KDM4A (lysine demethylase 4A)
- KDR (kinase insert domain receptor)
- KNG1 (kininogen 1)
- KRT5 (keratin 5)
- LEPR (leptin receptor)
- LINC00472 (long independently transcribed non-coding RNA 472)
- LSM14A (LSM14A mRNA processing body assembly factor)
- MAGI2 (membrane associated guanylate kinase, WW and PDZ domain containing 2)
- MAPKBP1 (mitogen-activated protein kinase binding protein 1)
- MGRN1 (mahogunin ring finger 1)
- MIA2 (MIA SH3 domain ER export factor 2)
- NEU2 (neuraminidase 2)
- NMT1 (N-myristoyltransferase 1)
- NPHP1 (nephrocystin 1)
- NPHP4 (nephrocystin 4)
- PECR (peroxisomal trans-2-enoyl-CoA reductase)
- PKP3 (plakophilin 3)
- PLPP3 (phospholipid phosphatase 3)
- PLS1 (plastin 1)
- PPFIBP2 (PPFIB scaffold protein 2)
- PPP2R5D (protein phosphatase 2 regulatory subunit B'delta)
- PROS1 (protein S)
- PRR14 (proline rich 14)
- PTPN21 (protein tyrosine phosphatase non-receptor type 21)
- PTPRO (protein tyrosine phosphatase receptor type O)
- RAB11FIP2 (RAB11 family interacting protein 2)
- RELB (RELB proto-oncogene, NF-kB subunit)
- STK38 (serine/threonine kinase 38)
- TANK (TRAF family member associated NFKB activator)
- TBC1D1 (TBC1 domain family member 1)
- TCP11L1 (t-complex 11 like 1)
- TERF1 (telomeric repeat binding factor 1)
- TGFBR2 (transforming growth factor beta receptor 2)
- TJAP1 (tight junction associated protein 1)
- TLR5 (toll like receptor 5)
- ULK2 (unc-51 like autophagy activating kinase 2)
- WASHC3 (WASH complex subunit 3)
- ZNF395 (zinc finger protein 395)
- ZNF493 (zinc finger protein 493)
- ZNF821 (zinc finger protein 821)
- ZNF83 (zinc finger protein 83)
- ZNF862 (zinc finger protein 862)
- ZRSR2 (zinc finger CCCH-type, RNA binding motif and serine/arginine rich 2)

Down-regulated or lower (49):
ABHD2, ADRB3, ANXA5, APOBEC3C, ARHGAP15, ASGR1, ATP2B2, BCAT1, BZW1, CCND3, CCPG1, CDK6, CHI3L1, CLPTM1, COBLL1, CTRB2, DNAL4, DPP6, DYNLT1, ERAP1, FKBP4, GABRA4, GLB1L, GNA15, GNAI2,
HACL2, HLA-DRA, HMGA2, HUS1, IFNA2, IFT81, IGFBP2, LPGAT1, MRPL19, NCK2, NOS3, NR0B1, PTK2B, RAB31, RFX5, RPN1, RRP1B, SLC1A4, SPEN, TNFRSF4, TSPAN4, TUBB6, UBE3C, XPO7
